Organism: Rattus norvegicus
Source: Enrichr library TG GATES 2020
Set type: genes differentially expressed in rat or human cells and tissues after a compound
Resource: https://toxico.nibiohn.go.jp/english/

Genes (79):
- Acaca (acetyl-CoA carboxylase alpha)
- Acy3 (aminoacylase 3)
- Adgrv1 (adhesion G protein-coupled receptor V1)
- Adh4 (alcohol dehydrogenase 4 (class II), pi polypeptide)
- Ajuba (ajuba LIM protein)
- Ak4 (adenylate kinase 4)
- Angptl4 (angiopoietin-like 4)
- Ankrd46 (ankyrin repeat domain 46)
- Atp7b (ATPase copper transporting beta)
- Azin2 (antizyme inhibitor 2)
- Bcl2l11 (Bcl2-like 11)
- Bcl6b (BCL6B, transcription repressor)
- Cd38 (CD38 molecule)
- Cep152 (centrosomal protein 152)
- Chka (choline kinase alpha)
- Chsy1 (chondroitin sulfate synthase 1)
- Crot (carnitine O-octanoyltransferase)
- CRXOS
- Crym (crystallin, mu)
- Ctps2 (CTP synthase 2)
- Cul2 (cullin 2)
- Cyp4a8 (cytochrome P450, family 4, subfamily a, polypeptide 8)
- Cyp8b1 (cytochrome P450 family 8 subfamily B member 1)
- Egr1 (early growth response 1)
- Eif1a (eukaryotic translation initiation factor 1A)
- Eif4ebp3 (eukaryotic translation initiation factor 4E binding protein 3)
- Epc2 (enhancer of polycomb 2)
- F8 (coagulation factor VIII)
- Foxp1 (forkhead box P1)
- Gck (glucokinase)
- Gfra3 (GDNF family receptor alpha 3)
- Gja4 (gap junction protein, alpha 4)
- Gpam (glycerol-3-phosphate acyltransferase, mitochondrial)
- Homer1 (homer scaffold protein 1)
- Id2 (inhibitor of DNA binding 2)
- Irx1 (iroquois homeobox 1)
- Itga6 (integrin subunit alpha 6)
- Jam2 (junctional adhesion molecule 2)
- Ldhb (lactate dehydrogenase B)
- Mab21l3 (mab-21 like 3)
- Mal2 (mal, T-cell differentiation protein 2)
- Mid1ip1 (MID1 interacting protein 1)
- Morc4 (MORC family CW-type zinc finger 4)
- N4bp2l1 (NEDD4 binding protein 2-like 1)
- Nmd3 (NMD3 ribosome export adaptor)
- Nmrk1 (nicotinamide riboside kinase 1)
- Nox4 (NADPH oxidase 4)
- Pdk1 (pyruvate dehydrogenase kinase 1)
- Pex11a (peroxisomal biogenesis factor 11 alpha)
- Pf4 (platelet factor 4)
- Pggt1b (protein geranylgeranyltransferase type I subunit beta)
- Pgpep1 (pyroglutamyl-peptidase I)
- Phlda3 (pleckstrin homology-like domain, family A, member 3)
- Pnpla8 (patatin like domain 8, phospholipase A2)
- Ppm1k (protein phosphatase, Mg2+/Mn2+ dependent, 1K)
- Ppp1r3b (protein phosphatase 1, regulatory subunit 3B)
- Pptc7 (protein phosphatase targeting COQ7)
- Prim1 (DNA primase subunit 1)
- Ptpdc1 (protein tyrosine phosphatase domain containing 1)
- Pyroxd2 (pyridine nucleotide-disulphide oxidoreductase domain 2)
- Rasd2 (RASD family, member 2)
- Rasgef1b (RasGEF domain family, member 1B)
- Rbm27 (RNA binding motif protein 27)
- RT1-S3 (RT1 class Ib, locus S3)
- S1pr1 (sphingosine-1-phosphate receptor 1)
- Simc1 (SUMO-interacting motifs containing 1)
- Slc16a6 (solute carrier family 16, member 6)
- Slc25a15 (solute carrier family 25 member 15)
- Sorl1 (sortilin related receptor 1)
- Tmcc2 (transmembrane and coiled-coil domain family 2)
- Tpm3 (tropomyosin 3)
- Ttc28 (tetratricopeptide repeat domain 28)
- Tuba4a (tubulin, alpha 4A)
- Ufl1 (Ufm1-specific ligase 1)
- Wipf1 (WAS/WASL interacting protein family, member 1)
- Xrn1 (5'-3' exoribonuclease 1)
- Zfp597 (zinc finger protein 597)
- Zfp68 (zinc finger protein 68)
- Zfp800 (zinc finger protein 800)

Set: 9hr glibenclamide
